# Selinexor _SW 1271

Organism: Homo sapiens
Source: Harmonizome dataset Tahoe Therapeutics Tahoe 100M Perturbation Atlas
Set type: drug perturbation
Association: gene-drug perturbation associations by differential expression of gene following drug perturbation
Measurement: gene expression by RNA-seq

Selinexor perturbation in SW 1271 cell line (Tahoe Therapeutics)

Increased expression (100):
CRIM1, PCLO, IGFBP3, LPP, SEMA3C, IMMP2L, FBXL7, EXOC4, DCBLD2, CLDN1, LRCH3, UBR5, TRIO, LGALS12, ARHGEF28, INTS6, DYNC1H1, CDC42BPA, TRMT11, HIVEP2, HECTD1, KANSL1L, TBC1D5, SEMA3A, STARD13,
RAD51B, EGFR, SLC35F3, MBD5, AP3B1, SHANK2, CORO1C, CYTH1, MBNL2, ATG10, SRGAP1, ITGB1, FGD4, FNDC3B, HSPH1, PCCA, ITGAV, UMAD1, NFAT5, FKBP4, CAV1, KDSR, DST, MYCBP2, RERE,
DDX10, DCP1A, RIMS2, GSN, PHF3, ZNF609, STK32A, AOPEP, FTO, ZC4H2, MAPKAP1, GPC5, ATP9B, IGF2R, SVIL, AEBP2, JMJD1C, ANXA1, DYNC2H1, ATP1B3, WDR1, ARHGEF12, VPS13B, TRAM2, RNF150,
JARID2, ZCWPW2, ANP32A, ETNK1, GULP1, CAP1, STAU2, TEAD1, PCDH7, PARD3B, CFAP20DC, ARRDC3, PHLDB2, FRMD6, NHSL1, ETV6, ADGRG6, ATXN10, IGF2BP2, NEGR1, INPP4B, AGO2, FCHSD2, HERC4, NUFIP2

Decreased expression (100):
GAPDH, GOLGA4, TAF1D, ZC3HAV1, PRRC2C, PALM2AKAP2, CD44, DSCAM, UACA, HNRNPA2B1, RBM39, MAP4K4, KMT2E, CHD1, SETD5, PRELID2, AKAP9, NKTR, SNX14, RIGI, GBE1, NAP1L1, TOP2A, NUCKS1, IGF2BP3,
SLC2A3, PICALM, NAV2, PITPNC1, SPAG9, SREK1, PCBP2, HMGA2, TAS2R14, RPS6, ZNF207, YBX3, RPS12, MSN, TRA2A, GOLGB1, CENPF, YWHAZ, ANKRD12, RPL23, CALU, CEP250, PNISR, CBFA2T2, FBXO11,
PTMA, OGA, RPL36, STAT1, ZNF292, ERC2, RPLP1, TSC22D2, HNRNPH1, RPS13, CCNL1, CEP170, DDX46, RPL26, HYCC1, SMYD3, NCEH1, CEP57, RPL19, GNAS, SBNO1, TPR, EIF2S2, CAPRIN2, SDCCAG8,
MCTP1, PDE4D, GGNBP2, TPX2, QKI, HSP90B1, RPS17, HELZ, KIAA1328, PTGES2, RPL12, DERA, KLHL24, PPP2R5C, SEC16A, FNIP1, ATP2A2, N4BP2L2, MRE11, MPRIP, SEC31A, TMEM87A, CKAP5, PTK2, UBE2K
